Gene list: (R)-Verapamil (hydrochloride)_COLO 205
Species: Homo sapiens
Database: Harmonizome dataset Tahoe Therapeutics Tahoe 100M Perturbation Atlas
Description: (R)-Verapamil (hydrochloride) perturbation in COLO 205 cell line (Tahoe Therapeutics)
Set type: drug perturbation
Association: gene-drug perturbation associations by differential expression of gene following drug perturbation
Measurement: gene expression by RNA-seq

Increased expression (100):
LMO7, DNAJC15, SMAD3, NFAT5, LRCH1, CYP3A5, SPTBN1, MYO1E, LCN2, AKAP13, AREG, INTS6, EFNB2, SIPA1L2, MACC1, TSC22D1, VCL, TMC5, ANXA2, BCL2L1, TJP1, B4GALT5, CATSPERB, ERN1, TNFRSF21,
CTNNB1, ASPH, SHB, ZSWIM6, BAIAP2L1, ERBIN, RNF213, ITGA2, EGR1, EZR, DST, GULP1, SLK, SEPTIN9, YAP1, DIP2B, CEMIP, KYNU, VMP1, RBM47, EPS8, HIVEP2, ADAM10, MT2A, CXCL8,
LIPH, EXT1, CTNNA1, FZR1, HKDC1, SERPINB1, EREG, STS, NABP1, LPP, MAP7, TM4SF19, SPAG9, RAB7A, FNIP2, TCF7L2, PTPN12, ETV6, DUSP10, HCN1, RFFL, LIMA1, STAT3, MAP4K4, TOB1,
GAREM1, TOX3, FHL2, GCLC, NEDD4L, CTNND1, NCEH1, RPL23, MAN1A1, SOX9, KLF6, PADI1, MCL1, MPRIP, PDLIM5, HUWE1, EPB41L1, UBE2H, PITPNC1, DCBLD2, ZNF292, ACSL5, PRAG1, ELOF1, PRSS22

Decreased expression (100):
LYZ, ZMYND8, HSP90B1, HSPA5, PTMA, PDIA3, GFPT1, PHF3, STAT1, PARP14, EPSTI1, RHOBTB3, H1-0, TPT1, BTBD9, AHI1, NPSR1, TXNIP, P4HB, PLA2G2A, N4BP2L2, CANX, MBNL2, PARP4, LOC112694756,
DDX17, HDLBP, RBM39, POLR2A, PTEN, NT5C3A, IFIT3, DIAPH3, HLA-E, GOLGB1, EPCAM, XAF1, CMPK1, LCORL, MPHOSPH8, S100A6, SEC24D, TTC3, GRK3, RRBP1, BRCA2, CD46, P4HA1, VDAC1, COPB1,
TFRC, ANXA4, ZKSCAN1, ZMYM2, HBS1L, SMC4, KDM3A, UBR2, FNDC3A, ARFGEF2, EPHB2, AP3B1, RNF149, COG6, NUFIP2, APOL6, HMGB1, ACBD3, UBAC2, GNAS, KPNB1, UBE3A, GRIN2B, CCDC146, RNF43,
SREBF2, NCOA2, ZDHHC20, PCK1, MKI67, PATJ, ASH1L, TPM4, SSH2, APOL1, KLHL24, SPG11, MAML2, GRAMD2B, LAP3, CDC42BPA, RAB2A, DDX60, WDR45B, HM13, GMDS, CBFA2T2, MCTP2, SEC31A, MON2
